Organism: Homo sapiens
Source: Enrichr library LINCS L1000 Chem Pert
Set type: genes differentially expressed after treatment with a drug or compound
Resource: https://clue.io/

Up-regulated or higher (19):
- ABCF2 (ATP binding cassette subfamily F member 2)
- AKAP13 (A-kinase anchoring protein 13)
- AKIRIN2-AS1
- AKR1A1 (aldo-keto reductase family 1 member A1)
- ANGPT2 (angiopoietin 2)
- ARFGAP1 (ARF GTPase activating protein 1)
- CARMIL1 (capping protein regulator and myosin 1 linker 1)
- CASKIN2 (CASK interacting protein 2)
- CDHR1 (cadherin related family member 1)
- CENPE (centromere protein E)
- CHD4 (chromodomain helicase DNA binding protein 4)
- DCTN5 (dynactin subunit 5)
- ERLIN1 (ER lipid raft associated 1)
- HMBS (hydroxymethylbilane synthase)
- OGFOD1 (2-oxoglutarate and iron dependent oxygenase domain containing 1)
- PDE4DIP (phosphodiesterase 4D interacting protein)
- PSMB5 (proteasome 20S subunit beta 5)
- PSRC1 (proline and serine rich coiled-coil 1)
- RASGRP2 (RAS guanyl releasing protein 2)

Down-regulated or lower (34):
- ABHD2 (abhydrolase domain containing 2, acylglycerol lipase)
- ADRA1A (adrenoceptor alpha 1A)
- AHNAK (AHNAK nucleoprotein)
- AK2 (adenylate kinase 2)
- AP1M2 (adaptor related protein complex 1 subunit mu 2)
- APBA1 (amyloid beta precursor protein binding family A member 1)
- ARID3B (AT-rich interaction domain 3B)
- ASXL2 (ASXL transcriptional regulator 2)
- BLNK (B cell linker)
- BLOC1S1 (biogenesis of lysosomal organelles complex 1 subunit 1)
- BLTP1 (bridge-like lipid transfer protein family member 1)
- CAPZA2 (capping actin protein of muscle Z-line subunit alpha 2)
- CD86 (CD86 molecule)
- CLN5 (CLN5 lysosomal BMP synthase)
- DSG2 (desmoglein 2)
- EHD2 (EH domain containing 2)
- EPS15 (epidermal growth factor receptor pathway substrate 15)
- GAS2 (growth arrest specific 2)
- HESX1 (HESX homeobox 1)
- HNRNPH2 (heterogeneous nuclear ribonucleoprotein H2)
- HNRNPH3 (heterogeneous nuclear ribonucleoprotein H3)
- IDE (insulin degrading enzyme)
- IL16 (interleukin 16)
- IL21R (interleukin 21 receptor)
- JPT2 (Jupiter microtubule associated homolog 2)
- LINC01565 (long independently transcribed non-coding RNA 1565)
- LPGAT1 (lysophosphatidylglycerol acyltransferase 1)
- MROH9 (maestro heat like repeat family member 9)
- MYO1F (myosin IF)
- NQO2 (N-ribosyldihydronicotinamide:quinone dehydrogenase 2)
- PEA15 (proliferation and apoptosis adaptor protein 15)
- SLC29A1 (solute carrier family 29 member 1 (Augustine blood group))
- TRAPPC3 (trafficking protein particle complex subunit 3)
- XK (X-linked Kx blood group antigen, Kell and VPS13A binding protein)

Gene list: CPC019 A375 6H-BRD-K57678861-10.0
